Organism: Homo sapiens
Source: Enrichr library HDSigDB Human 2021
Set type: gene signatures collected for Huntington's disease research
Resource: https://www.hdinhd.org/

Genes (170):
ALAD, ALG3, ARCN1, ARFGEF1, ARFGEF2, ASNS, ATP2C1, ATP2C2, ATP6V0C, ATP6V1D, BTF3L4, CLPX, CNBP, CNOT6, CNOT6L, COPB1, COPB2, CORO1A, CORO1C, CORO2A, CORO6, CPSF3, CSNK2A1, CSNK2A2, CSNK2A3,
CTH, DDOST, DERL1, DHRSX, EEF1A2, EFTUD2, EIF4A1, EMC1, EPRS1, ERMP1, EXOC3, EXOC3L1, EXOC3L4, GAPDH, GAPDHS, GNA11, GNA12, GNA13, GNA14, GNA15, GNAI2, GNAL, GNAO1, GNAQ, GOT1,
GOT1L1, GOT2, GTF2F2, HEATR5B, HMGCS1, HMGCS2, KDSR, LEO1, LIAS, LSS, MAT1A, MAT2A, METAP2, MRPS9, MSH2, MSH6, MYH1, MYH10, MYH11, MYH13, MYH14, MYH15, MYH2, MYH3, MYH4,
MYH6, MYH7, MYH7B, MYH8, MYH9, NMT1, NMT2, NUP155, NXF1, NXF3, ORC2, OTUD6A, OTUD6B, PATL1, PATL2, PGK1, PGK2, PGM3, PHGDH, PKLR, PKM, POLD1, POR, PPIB, PPIC,
PRC1, PUDP, RAD23A, RAD23B, RDH12, RFC3, RPL19, RPL3, RPL3L, RPL4, RPLP2, RPS26, RPS26P11, RPS28, SAMM50, SARS1, SCFD1, SEC23A, SEC23B, SEC24C, SEC24D, SEC61G, SGPP1, SGPP2, SIL1,
SLC43A1, SLC43A3, SMARCA1, SMARCA5, SMC2, SPTLC1, SQLE, SRP68, SRP72, STK38, STK38L, STXBP1, STXBP2, STXBP3, TAF12, TCEA1, TCEA2, TCEA3, THUMPD1, TMA7, TMA7B, TMED1, TMED10, TMED5, TMED7,
TMED7-TICAM2, TMF1, TNPO1, TNPO2, TOMM40, TOMM40L, TOMM70, TPT1, TPT1P8, TRAPPC10, TUFM, UBA2, UBE2I, UNG, VBP1, VPS45, XRN1, XRN2, ZCCHC13, ZMPSTE24

Set: Genes Down-Regulated In Influence Of Spt4 Deletion On Expression In Yeasts (Biological Repeat 2) GSE33497
Study: GSE33497
